Organism: Mus musculus
Source: Enrichr library Aging Perturbations from GEO
Set type: genes differentially expressed between older and younger samples
Resource: http://www.ncbi.nlm.nih.gov/geo/

Up-regulated or higher (298):
1810009A15Rik, 2310061I04Rik, Abca4, Acaa1a, Aco2, Actb, Actg1, Adcy6, Ahcyl1, Aldoa, Aldoc, Alpl, Anp32e, Ap1b1, Ap2a2, Ap2m1, Apbb1, Aplp2, Apoe, App, Arf1, Arl3, Arl6, Arxes2, Atf4,
Atp5f1a, Atp5f1c, Atp5mj, Atp5mk, Atp5po, Atp6v0b, Atp6v0c, Atp6v0d1, Atp6v0e2, Atp6v1a, Atp6v1b2, AW549877, Bbs9, Bin1, Bsg, Ca14, Ca2, Cadm1, Cadps, Calb2, Calm1, Camk2b, Ccndbp1, Cdk2ap2, Chchd10,
Chgb, Clcn3, Clk1, Clmb, Clptm1, Cltc, Cox6a1, Cox6c, Cox7a2, Cox7c, Cpe, Cpt1a, Crx, Crym, Cst3, Cstpp1, Ctsd, Ctsf, Cyc1, Dbndd2, Dctn1, Ddb1, Desi1, Dlg4, Dnm1,
Drd4, DXErtd242e, Dync1h1, Dynlt1a, Rho, Eef1a2, Eif4a2, Eno1b, Eno2, Entpd4, Epb41, Fam107b, Flcn, Fryl, Fth1, Rufy3, Gabarapl1, Gabbr1, Gad1, Gapdh, Gas6, Gdi1, Glo1, Gm10221, Gm3724,
Gnao1, Gnas, Gnat1, Gnaz, Gnb3, Gnb5, Gng3, Gpi1, Grcc10, Grina, Gsg1, Gstp1, Guca1a, Guk1, H1f2, H3f3b, Hacd3, Hba-a1, Hbb-b1, Hcfc1r1, Hif1a, Hmgn1, Hsbp1, Hsp90aa1, Hspa5,
Htra1, Ier3, Impdh1, Itm2c, Itpk1, Jarid2, Kcnb1, Kcnma1, Laptm4b, Ldha, Llgl2, Lmo1, Ly6h, Maged1, Map1lc3a, Mdh2, Mef2d, Meg3, Mfge8, Mlf2, Mt3, Psap, Mylk, Myo7a, Napa,
Ndfip1, Ndrg1, Ndrg3, Ndrg4, Ndufa5, Ndufb11, Ndufb2, Ndufb5, Ndufb8, Ndufb9, Ndufc1, Ndufs2, Ndufs5, Ndufv1, Necap1, Nomo1, Npy, Nrep, Nsf, Nt5e, Oaz1-ps, Ogdh, Opn1sw, Ormdl3, Otud7b,
Oxct1, Pcbp2, Pcbp4, Pcdhga10, Pcp2, Pcp4, Pcsk1n, Pdc, Pde6b, Pde6d, Pde6g, Pfkl, Pgam1, Pgm2, Pitpnm1, Pkm, Plekhb2, Plk3, Pmm1, Ppef2, Ppp2r2b, Ppp2r5c, Ppp3r1, Prdx5, Prepl,
Prkab1, Prkar1a, Prkcb, Prnp, Prom1, Prph2, Psd, Ptp4a3, Pura, Rab28, Rabac1, Rcan3, Rcvrn, Reep6, Rhot1, Rhpn1, Rlbp1, Rnasek, Rnf14, Sag, Rogdi, Rom1, Rpl41, Rps6ka2, Rraga,
Rs1, Rsrp1, Rtn1, Rtn3, Rtn4, Saraf, Selenot, Septin4, Serinc3, Sez6, Sirt2, Slc22a17, Slc23a2, Slc25a25, Slc25a4, Slc32a1, Slc4a3, Slc6a6, Slc6a9, Smpd1, Snap25, Snap91, Sncb, Snrk, Snta1,
Spock2, Spop, Sptan1, Add1, Ssu72, Stx3, Stxbp1, Syt1, Tax1bp1, Thy1, Tmem229b, Tmem230, Tmx1, Tpi1, Tpp1, Trafd1, Trappc2l, Trp53inp2, Tspan7, Tspyl4, Tuba1a, Tuba1c, Tubb2a, Tubb4a, Tulp1,
Ubb, Ubc, Ubl5, Uchl1, Unc119, Uqcr10, Uqcrc1, Uqcrq, Vamp2, Vopp1, Vps28, Vsnl1, Vsx2, Vtn, Wdr6, Wdtc1, Ybx1, Ybx3, Zc3h3, Zdhhc16, Zfp322a, Zfp385a, Zwint

Down-regulated or lower (302):
Sox4 Tkt Nav2 Jund Rbbp7 Plp2 Alyref Ctdsp2 Nt5dc2 Mcm5 Siva1 Ddx39b Txn1 Ddah2 Ppia Dek Nras Rpl3 Anapc5 Rbm3 Zbtb12 Ctbp1 Armc10 Sema4d Ckap2
Rbmxl1 Rac1 Tubb5 Jpt1 Nucleolin Numa1 Kif22 Igf1r Kdelr1 Rps27a Tubb3 Dtx1 Rplp0 Tmpo Rnps1 Pgls Hsp90ab1 Gar1 Arl2bp Tmem97 Sox2 Rps16-ps2 Cdc42ep4 Gm11353 Rpl8
Tmem165 Slc2a1 Rpl28 Prdx4 Polr2f Tmod3 Ctps1 Dkk3 Lrrc59 Rps3 U2af1 Tagln2 Hes5 Selenoh Fabp7 Coro1c Mycl Rps19 Gm6570 Gnai3 Eif3k Dnajc9 Rpl5 Trim28 Rps26
Rps27rt Sox11 Cd99 Hdgf Ruvbl2 Ddr1 Chd4 Taf9-ps Cxxc1 Lsm2 Rpsa-ps10 Sf3a3 Nek2 Btg2 Usp1 Ptprs Rpl10 Top2a Uhrf1 Hmgcs1 Clic1 Nudt4 Ran Tpm4 Hes6
Brk1 Dnmt1 Rps2 Arhgdia Tead2 Mxd3 Txnl4a Nde1 Rpl23a Cxxc5 Cks1b Mad2l1 Rpl19 Plk4 Stmp1 Abl1 Hint1 Eif4a3 Llgl1 Rpl18 Dazap2 Rps18-ps6 Ptpru Ccnf Psma2
Erdr1x Rasa4 Clic4 Zic1 Tubb3-ps1 Pabpc1 Ranbp1 Cnbp Psmb3 Btf3 Lbr Notch1 Psat1 H1f10 Rpl7 Gas1 Snrpg Ftl1-ps2 Rcc2 Ssrp1 Cdk4 H2ax Anp32b Rpl34 Mfap2
Prdx1 Septin9 Apba2 Pold2 Npm1 Smarcc1 Birc5 Srsf9 Tpt1 Rpl36 Vps72 Hnrnpm Tle3 Snrpb Dctpp1 Ppp4c Rplp1 Midn Prc1 Rpl6 Snrpe Foxm1 H2az1 Rnaseh2c Pax6
Stmn1 Hk1 Eif3l Marcksl1 Eftud2 Rpl27a Dnph1 Tmsb10 Cdca8 Hnrnpd Sf3b5 Znrd2 Hmgb3 Ccna2 Eef1a1 Rpl7a Npc2 Atp1b3 Ptpn9 Snrpa Ssna1 Csnk1e Gstm5 Cbfb Racgap1
Csrp2 Ldlr Rps7 Cryge Nutf2 Mcm7 Rps3a1 Ewsr1 Rps28 H1f0 Impdh2 Igfbp2 Ldb1 Gnai2 Cdc20 Ppp1r14b Tmem223 Pcna Pold1 Fasn Rps10 Ptma Rpl27a-ps4 Imp3 Cd24a
Dpysl4 Gm7367 Carhsp1 Erh Apex1 Marcks Nnat Idi1 Rack1 Cks2 Ppdpf Rps11 Snrpd2 Ccnb2 6430706D22Rik Rad21 Mrpl52 U2af2 Pkp4 Myb Hes1 H2ac6 Gm15772 Gm11847 Ankrd10
Nop10 Dll1 Rps6 Mbd3 Ccnd1 Cmtm7 Sfr1 Cdk1 Vars1 Gng5 Mdk Gldc Scd2 Mab21l2 Rax Srsf2 Lmnb1 Rpl37 Rps23 Smc4 Idh2 Eif3g Mcm2 Hnrnph1 Csnk1g2
H2az2 Srrt Ube2s Igf2bp2 Rps15a Nicol1 Banf1 Pnrc2 Gnb2 Ascl1 Cdk2ap1 Cd1d2 Fbl Fscn1 Nup62 Cnn3 Rpl13 Bub3 Mcm3 Ctnnb1 H19 Ezh2 Dscaml1 Mfng Dynll1
Rps5 Sqle

Gene list: Mouse retina 2 days vs 10 days GDS2936 aging:252
Study: GDS2936
